Gene list: BRD-K62221994_-666_HEPG2_6.0_h_10.0_um
Species: Homo sapiens
Database: Harmonizome dataset LINCS L1000 CMAP Signatures of Differentially Expressed Genes for Small Molecules
Set type: small molecule perturbation
Association: gene-small molecule associations by differential expression of gene following small molecule perturbation
Measurement: gene expression by L1000 assay

Increased expression (48):
WLS, TRIB3, PIP, CPB1, NEFH, HMGCR, FDPS, SCD, TBC1D9, VNN1, SCGB1D2, BEX1, CASP10, HMGCS1, AZGP1, IL15, CLCN3, FDFT1, HBB, KAZN, IDI1, 1060P11.3, AGTR1, MARCKS, SLC7A7,
TARP, CLIC3, MSMO1, FASN, TLR4, RTN1, CYP51A1, FGR, FADS1, PDZK1IP1, DHCR24, PSMD2, IL32, UCHL1, ELOVL6, ELOVL5, ADAM10, DDIT4, LDLR, TNFAIP2, ACAT2, SQLE, DCN

Decreased expression (28):
- NUTF2 (nuclear transport factor 2)
- AHNAK2 (AHNAK nucleoprotein 2)
- EPB41L4B (erythrocyte membrane protein band 4.1 like 4B)
- ANK3 (ankyrin 3)
- CD9 (CD9 molecule)
- FOLR1 (folate receptor alpha)
- FGFR3 (fibroblast growth factor receptor 3)
- EFNB2 (ephrin B2)
- CTSB (cathepsin B)
- TOX (thymocyte selection associated high mobility group box)
- ASS1 (argininosuccinate synthase 1)
- POSTN (periostin)
- NFIB (nuclear factor I B)
- PHACTR2 (phosphatase and actin regulator 2)
- HGF (hepatocyte growth factor)
- GSN (gelsolin)
- AUTS2 (activator of transcription and developmental regulator AUTS2)
- ITM2A (integral membrane protein 2A)
- GMDS (GDP-mannose 4,6-dehydratase)
- ADRB2 (adrenoceptor beta 2)
- ASPN (asporin)
- HNRNPL (heterogeneous nuclear ribonucleoprotein L)
- SELENOP (selenoprotein P)
- GNAS (GNAS complex locus)
- TIMP3 (TIMP metallopeptidase inhibitor 3)
- CD24 (CD24 molecule)
- RCAN1 (regulator of calcineurin 1)
- S100A10 (S100 calcium binding protein A10)
